# CPC009 A549 6H-BRD-A11087911-10.0

Organism: Homo sapiens
Source: Enrichr library LINCS L1000 Chem Pert
Set type: genes differentially expressed after treatment with a drug or compound
Resource: https://clue.io/

Up-regulated or higher (61):
- ARID1A (AT-rich interaction domain 1A)
- HTR5A (5-hydroxytryptamine receptor 5A)
- RFC5 (replication factor C subunit 5)
- INPP5B (inositol polyphosphate-5-phosphatase B)
- CDC45 (cell division cycle 45)
- CCDC85B (coiled-coil domain containing 85B)
- ANKRD26 (ankyrin repeat domain 26)
- KCNJ12 (potassium inwardly rectifying channel subfamily J member 12)
- IL22RA1 (interleukin 22 receptor subunit alpha 1)
- ARL6IP4 (ARF like GTPase 6 interacting protein 4)
- ISL1 (ISL LIM homeobox 1)
- CENPN (centromere protein N)
- OGT (O-linked N-acetylglucosamine (GlcNAc) transferase)
- CHCHD7 (coiled-coil-helix-coiled-coil-helix domain containing 7)
- EIF3B (eukaryotic translation initiation factor 3 subunit B)
- KRIT1 (KRIT1 ankyrin repeat containing)
- COL13A1 (collagen type XIII alpha 1 chain)
- CFH (complement factor H)
- ANK2 (ankyrin 2)
- EI24 (EI24 autophagy associated transmembrane protein)
- SND1-IT1 (SND1 intronic transcript 1)
- CCND2 (cyclin D2)
- AGTR1 (angiotensin II receptor type 1)
- PRNP (prion protein (Kanno blood group))
- NRXN2 (neurexin 2)
- CD4 (CD4 molecule)
- DPT (dermatopontin)
- NT5C (5', 3'-nucleotidase, cytosolic)
- MAGI1 (membrane associated guanylate kinase, WW and PDZ domain containing 1)
- AGTR2 (angiotensin II receptor type 2)
- GJA3 (gap junction protein alpha 3)
- IFI44L (interferon induced protein 44 like)
- AKAP13 (A-kinase anchoring protein 13)
- PPIA (peptidylprolyl isomerase A)
- FOXC2 (forkhead box C2)
- PPFIBP2 (PPFIB scaffold protein 2)
- ABCA6 (ATP binding cassette subfamily A member 6)
- APBB2 (amyloid beta precursor protein binding family B member 2)
- ABCA5 (ATP binding cassette subfamily A member 5)
- NUBP2 (NUBP iron-sulfur cluster assembly factor 2, cytosolic)
- LOC220594
- TACC2 (transforming acidic coiled-coil containing protein 2)
- WASHC3 (WASH complex subunit 3)
- CAPRIN1 (cell cycle associated protein 1)
- AMACR (alpha-methylacyl-CoA racemase)
- CNOT8 (CCR4-NOT transcription complex subunit 8)
- ODR4 (odr-4 GPCR localization factor homolog)
- NCOA3 (nuclear receptor coactivator 3)
- GMFB (glia maturation factor beta)
- BRCA1 (BRCA1 DNA repair associated)
- IGFBP1 (insulin like growth factor binding protein 1)
- PPP2R5D (protein phosphatase 2 regulatory subunit B'delta)
- P4HA2 (prolyl 4-hydroxylase subunit alpha 2)
- CARD8 (caspase recruitment domain family member 8)
- CD80 (CD80 molecule)
- ISYNA1 (inositol-3-phosphate synthase 1)
- CDC14A (cell division cycle 14A)
- CNPPD1 (cyclin Pas1/PHO80 domain containing 1)
- LGR5 (leucine rich repeat containing G protein-coupled receptor 5)
- HAVCR1 (hepatitis A virus cellular receptor 1)
- NPHP4 (nephrocystin 4)

Down-regulated or lower (78):
GABRR2 CD81 RIMS2 DENR PEA15 NQO2 PODXL RNASEH2A PLXDC1 CIB2 ITGA2B BRCA2 RHOV DDX60 GGA1 CMAS CLN3 NOX5 CLN5 DIAPH2-AS1 BMP15 HHEX DAXX PROS1 ERC2
ALDOA ADCY2 PLSCR2 SSTR3 CEP135 C12orf43 PTK2B DR1 EP300 RFPL2 DSG2 RFX1 RPL18 SLC3A2 KCNJ5 SLC29A1 EDA2R PVRIG CHRNA6 CLEC1B KRT84 RGS5 ACSF2 CAT CALU
ALDH9A1 AK2 BNC2 NR3C1 CACNA1I PLEKHH3 SERPINB3 PSMC6 B3GALT1 PLXNA1 GTF2E2 CD7 GAPDH ANKRD12 SIKE1 NPR2 CEND1 COMMD9 PSMB10 PLP1 DUSP26 NSUN5P1 SLC38A6 NOL7 PODNL1
CD59 SLC22A1 APMAP
